Organism: Mus musculus
Source: Enrichr library TF Perturbations Followed by Expression
Set type: genes differentially expressed after knockdown, knockout, mutation or overexpression of the named gene
Resource: http://www.ncbi.nlm.nih.gov/geo/

Up-regulated or higher (238):
Pde3b, Mcoln3, Cpa3, Il2rg, Eid3, Inpp4b, Id3, Rnf180, Dusp4, Chl1, Arhgap6, Hemgn, Dnajc6, Marcks, Dntt, Nol4l, Cd69, Serpini1, Bcor, Spns2, Csrnp1, Lat2, Slc7a8, Nlrc3, Arpp21, Arl5b,
Prkca, Hmga2, Rtp4, Slc18a2, Tnfaip3, Cd244a, Capn2, Peli1, Ing2, Dkkl1, Cyp2r1, Cish, Gem, Trgv2, Fgf3, S1pr1, Relb, Plk2, Nrgn, Osbpl1a, Lilrb4a, Hspa1b, Zeb1, Klf6, Rnf19a,
Pglyrp2, Pde4b, Junb, Insl6, Rigi, Nfat5, Il1rl1, Pitpnc1, Cysltr2, Dusp10, Plxdc2, Jund, Fnbp1l, Nfkbie, Zfp36, Mapk6, Sipa1l1, Smad7, Cxcl10, Pim1, Dnajb1, Adgrl2, Prkcq, Gimap1, Gch1,
Mdga1, Srgap3, Calcrl, Qrfp, Clec4e, Zcwpw1, Aff3, Gna14, Tnik, Zfhx3, Jup, Gimap6, P2ry10, Dapk1, Gadd45b, Dusp6, Scin, Zbtb10, Ddx3y, Lax1, Mctp2, Mycn, Lpcat2, Plekho2, Smim3,
Usp22, Adam30, Erbin, Wdr45b, Slc22a3, Xrcc5, Pdgfrb, Klf10, Entrep3, Ier2, Capn5, Ctsw, Mfsd2b, Pcdh7, Lck, Lat, Thsd1, Cyp11a1, Sytl4, Bhlhe40, Sdc2, Ptms, Snord14e, Nfkbia, Cebpg,
Tcf7, Dpp4, Als2, Gnb4, Hivep2, Asb14, Bcl3, Cytip, Trim13, Slc14a1, Zfpm1, St8sia6, Cdc14a, Kdm6b, Stk17b, Samd9l, Maff, Pdk2, Il1r2, Skil, Tox, Rbpms2, Rnf125, Slamf1, Aff4,
Ppp1r15a, Tuba8, Ccng2, Kdm5d, Fyb1, Arhgap10, Nfkbiz, Rabgef1, Rab5a, Cabyr, Jun, Egr2, Clnk, Kdm5a, Rasgef1b, Rel, Sertad1, Meis1, Map2k3, Cxcl2, Oas2, Marcksl1, Mir20a, Septin1, Rab37,
Lag3, Per1, Ctxn1, Ier5, Svil, Btg1, Eya2, Dusp16, Myo10, Arhgap18, Itm2a, Fosb, Dnajb4, Selenop, Fbxo33, Rora, Crebrf, Egr1, H1f2, Hes1, Angpt1, Zfp36l1, Gramd1a, Cd7, Plk3,
Mpl, Ccnl1, Btg2, Cd96, Robo3, Rnf19b, Parm1, Il18r1, Dok2, Tpm1, Rgs1, Mir17, Gimap5, Ddah2, Arhgap12, Gzmb, Plscr1, Atf3, Anxa4, Mafk, Tnfrsf12a, Slc15a2, Xcl1, Il2rb, Phlda1,
Avl9, Fam110c, Ccdc125, Plcg1, F2r, Cd72, Pim2, Uty, Mex3a, CMAHP, Ccl5, Upp1

Down-regulated or lower (278):
Il6st, Ston2, Gpr183, Pgam1, Sele, S100a6, Anxa2, Hexa, Hdc, Apba1, Csf1r, Hgf, Met, Clca1, Papss2, Prss57, Ifi30, Dhcr24, Sirpa, Ccl3, Gypa, Slpi, Arsb, Fcgr2b, Rnd3, Ifi209,
C1galt1c1, Ak4, Tmem97, Themis2, Mtus1, Mboat2, Ncln, Serpinb10, Aif1, Otulinl, Idh1, Gsr, Srm, Slc38a5, Atrnl1, Tmem50b, Sigmar1, Gpc4, Alas1, Fbp1, Abcd2, Sorl1, Nfil3, Ssx2ip, Gbp3,
Camsap2, Rps6ka2, Milr1, Mpo, St8sia4, Vav3, Ermap, Ahsp, Clec12a, Tor3a, Dusp22, Tmem150b, Trem1, Plod3, Mgst1, Bace1, Asns, Tifab, Ms4a3, Arl11, C1qtnf12, B4galt4, Tlcd4, Emb, Tacstd2,
Maoa, Cd53, Nfam1, Adss1, Sgk3, Bhlha15, Gpc3, Kmo, Bcl2, Vps13c, Stom, Fndc3b, Tifa, Hpse, Tlr1, Tnfrsf14, Tmed3, Atp8b4, Mefv, Anxa3, Slc49a4, Gatm, Tagap, Nrp1, Sema4a,
Selenom, Mgst2, Lmo4, MT2A, Lgals1, Sdf2l1, Ccr2, Nrg4, Unc93b1, Gda, Chdh, Nod1, Tnfrsf1b, Anxa1, Rasgrp2, Tpm4, Flt3, Scpep1, Mpeg1, Slc22a4, Gpr160, Pfkp, Rnase12, Cybb, Rogdi,
Far2, Pxylp1, Scnn1a, Plbd1, Pmaip1, Gapt, Flnb, Slc25a21, Xist, Ptgs2, Ctsz, Sgpl1, F13a1, Arhgap31, Tnfaip1, Parp8, Ctsg, Tmem243, Cyp39a1, Bphl, Clec9a, Cask, Mier3, Soat1, Nucb2,
Gpr65, Epha7, Snora73b, Cxcr2, Cds1, Tpd52, Pdia6, Csf3r, Nuak2, App, Card9, Lonrf3, Hk3, Ercc6l, Pklr, S100a8, Riox2, Cd74, Tmem109, Rhag, Hp, Ctss, Septin10, Clec5a, Abca9,
Elane, Serpinf1, Fkbp11, Hyou1, Nxpe2, Ckap4, Cd300lb, Pdia5, Csf2rb, Prg2, Itga1, Depdc7, Polr2k, Tmem119, Slc16a1, Cd68, Nrg1, Man1c1, Sqor, Lcn2, Jaml, B3gnt8, Kcnip3, Trib1, Pars2,
Rab44, Ly86, Rab27a, Slc8b1, Cst3, Pram1, Msrb1, Cebpd, Mir223, Tmem229b, Sphk1, Fcer1a, Selp, Casp1, S1pr3, Myo1f, Tspan8, Evi5, Tfec, Mmp19, Lbp, Cx3cr1, Tent5a, Ncf1, Tnfrsf1a,
Timm10, Gria3, Dio2, Pcp4l1, Pglyrp1, Pld4, Galnt3, Gstm1, S100a9, Mapkapk3, Pycr1, Ctsh, Rhd, Arid3a, Slc40a1, Coro7, Dhrs7, Rassf4, Clec7a, Gja1, Dusp7, Kcnj2, Mmp8, Guca1a, Il31ra,
Gspt2, Prtn3, Gdf3, Cxcr4, Xdh, Phldb2, Rbm47, Irf8, Ube2w, Ms4a2, Fkbp1b, Atp1a3, Ap3s1, Igsf6, Dram1, Egln3, Vit, Pou2f2, Tspan2, Cfp, Pik3c2a, Tgfbi, Bex4, Cebpa, Ifngr2,
C3, Cd14

Set: CEBPA KO MOUSE GSE61468 CREEDSID GENE 1476
Study: GSE61468
